Hairpin Binder Trim71 Mbnl1 GSE130898 1
Homo sapiens, Enrichr library RNAseq Automatic GEO Signatures Human

Study: GSE130898
Set type: genes differentially expressed between conditions of a GEO RNA-seq study

Up-regulated or higher (250):
NFKBIZ, LYPD6, CXCL10, FGL1, GBA3, GLUD1, SERPINB8, THSD7A, C4BPA, NIPAL2, IL22RA1, SULT2A1, MAP7, RAB3D, CFI, ENTPD5, LGALS3BP, ITIH3, BAAT, GLYATL1, PRKAB2, GPR157, C1S, CYFIP2, ST14,
KANK2, NEDD9, TMEM45B, PLXNC1, TMT1A, TM4SF4, BCAS1, SERINC2, CTSH, ADH1A, GFOD1, ORM2, AADAC, CADPS, ADH1C, CHPT1, WWC1, AHR, THBS1, SERPINE2, AGPAT3, HMGCS2, DENND11, STC1, CYP4F3,
SHROOM1, PGAP4, DPYSL3, ABCC2, SEL1L3, B3GNT5, ATRN, HOXA5, ST3GAL1, GLIPR2, OAS3, RNF152, ATOH8, CRLS1, ANXA13, GDF15, SQOR, SLC27A2, FAM111B, CDKN1A, CXCL1, KRT23, NFIA, CLDN4, ERICH5,
AFM, EPHA1, TNFAIP2, TAP1, DHRS7, C3, COL16A1, ITIH1, NGEF, MRAS, UGT2B4, DMTN, VIL1, SGK2, ALB, CAT, MAOA, CDS1, SLCO1B3, SLC6A11, SERPINC1, NFATC4, PGPEP1, PALM, NR1I2,
STAP2, NR1H4, PRSS12, DCHS2, EPDR1, OSBP2, HSD17B2, VTN, SLC2A6, RNF157, EPCAM, UNC93A, AKR1B10, IGSF3, UNC13D, HHAT, CBX6, LYPD6B, FSTL3, PPP1R12B, NFIX, COBL, COL4A1, C6, SOWAHB,
SLC46A1, GC, SLC12A2, ICAM1, NCF2, ACSL1, CCL20, PNKD, UGT2B11, CPT1B, APOH, ADH1B, FRY, ROBO2, PHLDA1, MAP3K5, SLC22A5, ESRP1, GPAT3, PBLD, KRT17, PDZK1, EPPK1, ALPK2, GBP1,
ARAP3, GJB2, ASGR1, LRRC31, PAPSS2, PPL, PCDH9, CYP3A7, ABAT, PAK5, S100A14, LOXL4, ENPP2, SLC2A2, SLC16A12, DDAH1, SLCO1B1, ITGA5, TRIB3, DOCK5, ATP8B1, FHOD3, NFIB, SI, TNFSF10,
HABP2, MAMLD1, C4BPB, VCAM1, ANG, SEMA3E, ZFHX4, AGMO, F12, SAMD9, CYP3A5, SULT1E1, B3GNT3, GJA1, HKDC1, MBL2, ORM1, GSTM4, DAZAP2, CP, FAM153B, SLC22A3, ACSM3, CPT1A, SLC33A1,
TPD52L1, APOA2, PLCL2, CDH1, NUPR1, ITIH4, FMO1, KNG1, SDCBP2, MYO5C, MYH4, ZNF367, UGT2A3, EVA1A, CPS1, GATM, TINAGL1, IL1RAP, CAVIN2, PTGFRN, CRYL1, SAMD4A, ITPR2, ABHD15, NYNRIN,
SLC5A9, PKIB, THSD4, APOL6, F13B, ETNPPL, BEX1, ANKS4B, LYZ, BCO2, BICC1, OTC, LRP11, ART4, PRAP1, ZYX, ENO3, NXN, RNASE4, FMO5, HAO2, CTSE, GHR, CAPN13, GDA

Down-regulated or lower (250):
EFEMP1, TENT5B, CHN1, RIN1, UCHL1, PGAM1, AASS, ZDHHC7, DGKK, MCC, MAP1B, MCEE, STK26, DYNLT3, CCDC86, YBX1, CXCR4, SLC29A2, PPT2, FBH1, SVIP, ARHGAP18, CTSV, BRINP3, GASK1B,
TRPA1, PLAC8, PGD, LAP3, TIMP3, COL1A2, NR6A1, FDFT1, DCHS1, ABCG2, ERBB4, XRCC4, CCDC8, CCNE1, SEC14L1, CCDC68, KARS1, CAPN2, ACAT2, GDI2, EDIL3, NET1, SCNN1A, TENT5C, PPP1R14C,
SLC7A7, IGFBP2, NAE1, ARID3B, IGDCC3, AKR1B1, CPNE8, ATP1B3, S100P, ZNF778, NPTXR, PGF, IL27RA, AEBP1, TIMP1, HK2, CRLF1, ZNF114, KIF2C, TUBB3, P3H2, LRP4, BCAT1, NRP2, NQO1,
PKM, LPAR3, MASP1, MMP16, GTPBP4, CRISPLD1, SLC7A10, CKLF, MAP1A, HTRA3, NEU1, FBLN1, SFRP1, WLS, ADAMTS12, UNC13C, SLC7A8, CDC20, CRB2, SLC16A3, PLXND1, CCNB1, RDX, GYG2, PNMA3,
FYN, CTPS1, PDPR, FSTL1, CPXM1, DRAM1, CRIP1, CNNM1, UTP4, KCNH7, PPM1K, ZMYND8, ARL4C, AGO1, IRF8, LBH, AFF2, ISX, NASP, FSCN1, PLCXD1, ZNF462, IGF1R, SYTL5, CTDSPL,
PABPC4L, IDI1, ACTN3, KIRREL1, VCAN, FAT4, SPSB4, F2RL2, TBL1X, ANXA1, CA2, MGAT5, SPP1, SPRY2, SLC1A3, COL1A1, FSTL5, TLN2, HMGB3, SPRY4, PFKFB3, PHC1, SLIT2, GALNT5, NTS,
SLC7A5, CENPN, TSPAN18, PIR, ARG2, YBX3, SLC22A31, PLAU, COLEC12, FLNC, DPYSL2, COL12A1, PAICS, XIRP1, TAC3, CNTNAP2, LAPTM4B, RANBP3L, CTSF, GDF11, PDGFRA, NPTX2, MERTK, PFN2, BOC,
FST, EIF3D, DLK1, AGR2, DACH1, CRIM1, COTL1, MRPL11, HK1, KRT37, TXNIP, MYCN, PDE4D, NEO1, MDK, INA, AMIGO2, DUSP6, ARSI, PRTG, SPARC, PLEKHB1, RGS2, CCDC69, PARM1,
LINC02693, AKR1C1, CECR2, PROM1, UGDH, STC2, ANK1, P3H3, CDCA8, RTCB, KIF5C, CPE, HMGCR, HIP1, ANK2, GTSE1, SPX, COL11A1, PNMA2, RP11-382A20.3, PITRM1, MECOM, FZD4, PHAF1, CERK,
TMEM138, ZNF518B, A2M, DUSP5, ERVMER34-1, RCN1, LUM, BZW2, ADGRG6, ZNF670, CAP2, KANK4, ADAMTS9, LOXL2, EDNRB, COL2A1, ADAMTS3, CASP9, EPHA5, SLC1A5, SAT1, LRP8, TUBB2B, ODC1, PRDX1
